CRCGN015_HEPG2_48H:A20
Homo sapiens, Harmonizome dataset Carcinogenome Chemical Perturbation Carcinogenicity Signatures

n-[4-(5-nitro-2-furyl)-2-thiazo?lyl]formamide 32.78 um perturbation at 48 h in HEPG2 (Carcinogenome)

Set type: small molecule perturbation
Association: gene-small molecule perturbation associations by differential expression of gene following small molecule perturbation
Measurement: gene expression by L1000 assay

Increased expression (9):
FPGS BAD TRMT112 ADRB2 GNA15 BDH1 PLSCR3 CPOX HYOU1

Decreased expression (11):
- TM9SF3 (transmembrane 9 superfamily member 3)
- COG7 (component of oligomeric golgi complex 7)
- S100P (S100 calcium binding protein P)
- PSMD10 (proteasome 26S subunit, non-ATPase 10)
- TRMT2B (tRNA methyltransferase 2B)
- CXADR (CXADR cell adhesion molecule)
- GZMA (granzyme A)
- NBR1 (NBR1 autophagy cargo receptor)
- ABL1 (ABL proto-oncogene 1, non-receptor tyrosine kinase)
- CD2AP (CD2 associated protein)
- ANKZF1 (ankyrin repeat and zinc finger peptidyl tRNA hydrolase 1)
